CPC018 A375 6H-thioproperazine dimesylate-10.0
Homo sapiens, Enrichr library LINCS L1000 Chem Pert

Set type: genes differentially expressed after treatment with a drug or compound
Resource: https://clue.io/

Up-regulated or higher (10):
- SLC27A3 (solute carrier family 27 member 3)
- PLPBP (pyridoxal phosphate binding protein)
- MELK (maternal embryonic leucine zipper kinase)
- KERA (keratocan)
- IGHM (immunoglobulin heavy constant mu)
- RELB (RELB proto-oncogene, NF-kB subunit)
- AKAP13 (A-kinase anchoring protein 13)
- ANK2 (ankyrin 2)
- CCDC144A (coiled-coil domain containing 144A)
- DSN1 (DSN1 component of MIS12 kinetochore complex)

Down-regulated or lower (14):
ADRB2, ABCF3, CLN5, ALDOA, TMT1A, CD47, ACOX1, PLEKHH3, DYRK2, SGF29, AP1M2, TMEM109, CLEC1B, SLC26A1
